BI-78D3_HepG2/C3A
Homo sapiens, Harmonizome dataset Tahoe Therapeutics Tahoe 100M Perturbation Atlas

BI-78D3 perturbation in HepG2/C3A cell line (Tahoe Therapeutics)

Set type: drug perturbation
Association: gene-drug perturbation associations by differential expression of gene following drug perturbation
Measurement: gene expression by RNA-seq

Increased expression (100):
- IGF2 (insulin like growth factor 2)
- AKAP12 (A-kinase anchoring protein 12)
- EHBP1 (EH domain binding protein 1)
- IGFBP1 (insulin like growth factor binding protein 1)
- ASPH (aspartate beta-hydroxylase)
- PDLIM5 (PDZ and LIM domain 5)
- ITGA2 (integrin subunit alpha 2)
- VCL (vinculin)
- SAMD4A (sterile alpha motif domain containing 4A)
- SVIL (supervillin)
- DSPP (dentin sialophosphoprotein)
- GPC6 (glypican 6)
- MAML2 (mastermind like transcriptional coactivator 2)
- FOXP1 (forkhead box P1)
- DCBLD2 (discoidin, CUB and LCCL domain containing 2)
- FAM107B (family with sequence similarity 107 member B)
- JMJD1C (jumonji domain containing 1C)
- PAWR (pro-apoptotic WT1 regulator)
- PLCB1 (phospholipase C beta 1)
- CRIM1 (cysteine rich transmembrane BMP regulator 1)
- FRMD5 (FERM domain containing 5)
- FN1 (fibronectin 1)
- TRIO (trio Rho guanine nucleotide exchange factor)
- ATXN1 (ataxin 1)
- NPAS2 (neuronal PAS domain protein 2)
- LPP (LIM domain containing preferred translocation partner in lipoma)
- DST (dystonin)
- TMSB10 (thymosin beta 10)
- STAT1 (signal transducer and activator of transcription 1)
- HSP90AB1 (heat shock protein 90 alpha family class B member 1)
- HIVEP2 (HIVEP zinc finger 2)
- DLC1 (DLC1 Rho GTPase activating protein)
- ZBTB20 (zinc finger and BTB domain containing 20)
- RASA2 (RAS p21 protein activator 2)
- KRT8 (keratin 8)
- PITPNC1 (phosphatidylinositol transfer protein cytoplasmic 1)
- RAI14 (retinoic acid induced 14)
- MYO1E (myosin IE)
- MBNL2 (muscleblind like splicing regulator 2)
- FAT1 (FAT atypical cadherin 1)
- CRY1 (cryptochrome circadian regulator 1)
- ITGAV (integrin subunit alpha V)
- RUNX1 (RUNX family transcription factor 1)
- SOX5 (SRY-box transcription factor 5)
- ENO1 (enolase 1)
- NEDD9 (neural precursor cell expressed, developmentally down-regulated 9)
- GMDS (GDP-mannose 4,6-dehydratase)
- AFF1 (ALF transcription elongation factor 1)
- CNKSR3 (CNKSR family member 3)
- FLNB (filamin B)
- SLC38A2 (solute carrier family 38 member 2)
- ANKRD1 (ankyrin repeat domain 1)
- RERE (arginine-glutamic acid dipeptide repeats)
- PLOD2 (procollagen-lysine,2-oxoglutarate 5-dioxygenase 2)
- GRB10 (growth factor receptor bound protein 10)
- ASAP1 (ArfGAP with SH3 domain, ankyrin repeat and PH domain 1)
- EXT1 (exostosin glycosyltransferase 1)
- DSTN (destrin, actin depolymerizing factor)
- ABTB2 (ankyrin repeat and BTB domain containing 2)
- RAB3B (RAB3B, member RAS oncogene family)
- FHL2 (four and a half LIM domains 2)
- CADM1 (cell adhesion molecule 1)
- RPS17 (ribosomal protein S17)
- LIMS1 (LIM zinc finger domain containing 1)
- GBE1 (1,4-alpha-glucan branching enzyme 1)
- ITGB1 (integrin subunit beta 1)
- TCIM (transcriptional and immune response regulator)
- GCLC (glutamate-cysteine ligase catalytic subunit)
- MBNL1 (muscleblind like splicing regulator 1)
- TXNRD1 (thioredoxin reductase 1)
- FOSB (FosB proto-oncogene, AP-1 transcription factor subunit)
- LMO7 (LIM domain 7)
- EPS8 (EGFR pathway substrate 8, signaling adaptor)
- SYNE1 (spectrin repeat containing nuclear envelope protein 1)
- SPATS2L (spermatogenesis associated serine rich 2 like)
- GLIS3 (GLIS family zinc finger 3)
- PALLD (palladin, cytoskeletal associated protein)
- TNS1 (tensin 1)
- ATP1B1 (ATPase Na+/K+ transporting subunit beta 1)
- STK17A (serine/threonine kinase 17a)
- SPTBN1 (spectrin beta, non-erythrocytic 1)
- ZFAND3 (zinc finger AN1-type containing 3)
- CDH2 (cadherin 2)
- PLXDC2 (plexin domain containing 2)
- LDHA (lactate dehydrogenase A)
- TPM4 (tropomyosin 4)
- SMAD3 (SMAD family member 3)
- SMYD3 (SET and MYND domain containing 3)
- SP100 (SP100 nuclear body protein)
- ENKUR (enkurin, TRPC channel interacting protein)
- SIPA1L1 (signal induced proliferation associated 1 like 1)
- LRRFIP1 (LRR binding FLII interacting protein 1)
- ITGA1 (integrin subunit alpha 1)
- OSBPL10 (oxysterol binding protein like 10)
- SLC7A1 (solute carrier family 7 member 1)
- TLE4 (TLE family member 4, transcriptional corepressor)
- DOCK4 (dedicator of cytokinesis 4)
- HSPD1 (heat shock protein family D (Hsp60) member 1)
- FERMT1 (FERM domain containing kindlin 1)
- CPEB4 (cytoplasmic polyadenylation element binding protein 4)

Decreased expression (100):
SERPINA1, SERPINE1, APOB, C3, FBF1, MT2A, FTL, TPT1, GAPDH, APOA2, FNDC3B, GPC3, ACSL4, TIMP1, A2M, SDC4, DDIT4, PABPC1, GOLGA4, CPE, MAN1A1, HSP90B1, RBM25, SCD, INSIG2,
ELL2, P4HB, ID2, PDE8A, LRRTM4, DHRS2, WDR45B, TNFSF14, NDRG1, MT1X, RPLP0, RPL35A, HELZ, FAM162A, CFB, MAP3K2, ANGPTL8, PNRC1, PDIA3, WSB1, NUCKS1, TOP2A, ZNF292, ITPR2, APOE,
P4HA1, CNOT8, APOA1, ARHGEF12, FGG, PTBP3, LRRC1, OGA, PHIP, SLC6A14, ICAM1, BRWD1, FHIP1A, GNAS, MED13L, CALR, RAB6A, UBA6, CCNL1, GLG1, MLLT10, FOXN3, RPLP2, ZMYND8, ABCA5,
CNNM2, PDPK1, HLF, TAX1BP1, SOS1, BNIP3, ARL6IP1, MYO1B, UBE2D2, H3-3B, RPS5, NUP58, AMBP, RPL27A, KPNB1, ARID3A, RDX, BPIFB2, RPL32, GDF15, CYB5R3, ADM, BRD4, YY1, YAP1
